Organism: Homo sapiens
Source: Harmonizome dataset LINCS L1000 CMAP Signatures of Differentially Expressed Genes for Small Molecules
Set type: small molecule perturbation
Association: gene-small molecule associations by differential expression of gene following small molecule perturbation
Measurement: gene expression by L1000 assay

Increased expression (26):
- 1060P11.3
- ACKR3 (atypical chemokine receptor 3)
- ALDH2 (aldehyde dehydrogenase 2 family member)
- ALDH3A1 (aldehyde dehydrogenase 3 family member A1)
- ANKRD36B (ankyrin repeat domain 36B)
- COL4A5 (collagen type IV alpha 5 chain)
- GABRP (gamma-aminobutyric acid type A receptor subunit pi)
- GPER1 (G protein-coupled estrogen receptor 1)
- GRIA2 (glutamate ionotropic receptor AMPA type subunit 2)
- HEBP1 (heme binding protein 1)
- HLF (HLF transcription factor, PAR bZIP family member)
- IGKC (immunoglobulin kappa constant)
- KRT6A (keratin 6A)
- LYN (LYN proto-oncogene, Src family tyrosine kinase)
- PSD3 (pleckstrin and Sec7 domain containing 3)
- PTGS2 (prostaglandin-endoperoxide synthase 2)
- RFX5 (regulatory factor X5)
- SAT1 (spermidine/spermine N1-acetyltransferase 1)
- SCGB1A1 (secretoglobin family 1A member 1)
- SELENBP1 (selenium binding protein 1)
- TBX3 (T-box transcription factor 3)
- TGFBI (transforming growth factor beta induced)
- TSPAN7 (tetraspanin 7)
- TXNIP (thioredoxin interacting protein)
- VTCN1 (V-set domain containing T cell activation inhibitor 1)
- WFDC2 (WAP four-disulfide core domain 2)

Decreased expression (23):
- PPARG (peroxisome proliferator activated receptor gamma)
- FLRT3 (fibronectin leucine rich transmembrane protein 3)
- LYZ (lysozyme)
- SOX9 (SRY-box transcription factor 9)
- SCCPDH (saccharopine dehydrogenase (putative))
- TIAM1 (TIAM Rac1 associated GEF 1)
- SCGB2A2 (secretoglobin family 2A member 2)
- CRISP3 (cysteine rich secretory protein 3)
- MTERF3 (mitochondrial transcription termination factor 3)
- CCNE2 (cyclin E2)
- INPP4B (inositol polyphosphate-4-phosphatase type II B)
- LGALS4 (galectin 4)
- LOXL1 (lysyl oxidase like 1)
- THBS2 (thrombospondin 2)
- SCGB1D2 (secretoglobin family 1D member 2)
- DUSP4 (dual specificity phosphatase 4)
- TLR4 (toll like receptor 4)
- F2RL1 (F2R like trypsin receptor 1)
- MAOB (monoamine oxidase B)
- ITGB5 (integrin subunit beta 5)
- SVIL (supervillin)
- CLU (clusterin)
- FZD7 (frizzled class receptor 7)

Set: BRD-K37687095_AZD-8330_MCF7_24_h_0.37_um
